CPC006 OV7 6H-chaetocin-0.08
Homo sapiens, Enrichr library LINCS L1000 Chem Pert

Set type: genes differentially expressed after treatment with a drug or compound
Resource: https://clue.io/

Up-regulated or higher (78):
ARL6IP1, GRTP1, ATP5F1E, ENPP1, HLTF, TIPARP, AMZ2, TMEM230, BOP1, ATP2B3, GNAS, ITGB4, MAP4K5, CDC14B, MTTP, APMAP, HTRA1, BCLAF1, SLC25A16, ACRV1, FN1, FAM53B, DUSP3, MELK, DERA,
MAP2K2, IGHM, SQOR, TMEM267, ADA, WDR83OS, CEP135, CD40, GLI3, CD81, LHFPL6, BNC2, RPAP1, ANKRD12, C6orf62, ZWILCH, EPB41L1, POLD4, AGAP2, CCHCR1, LAP3, CDC45, HEBP1, CEP85, TRANK1,
DICER1, ATP13A1, EP300, HLF, ARID1A, CLN3, PPP1R7, UTP14A, PNOC, NRSN2, CYLD, CASKIN2, HSP90B1, USP22, SUV39H1, AKR1C1, ATOX1, CCNC, ZNF586, PTK2B, KLHL21, FGFR4, PIP4K2B, ABR, HSPH1,
GPR22, HEMK1, CCDC25

Down-regulated or lower (112):
PRKCA OR10J1 B9D2 DUSP1 TBC1D1 APOBR FDFT1 HESX1 ZNF839 DDR2 ATXN2L ZNF148 CPD TANC2 DTX2 POLR1HASP FHL1 JADE2 PPP2R5D CALCRL ITGA8 CHIC2 AICDA ZNHIT1 ST8SIA3
GULP1 ZPBP DCTN2 ATN1 CYP4F12 NPRL3 DPF2 GNPAT KCNMA1 RHPN1-AS1 AMACR GCLC PMS2P5 CLN8 PPFIBP2 P2RY13 ALMS1 ATP2A3 ADCY9 KAZN BET1 GRIN1 PRLH CEP76 KCNF1
LRP3 CLCNKB ZNF821 EYA2 AXIN1 COIL GMFB HCCS PNLIPRP2 ZNF84 NRG1 INF2 CRELD1 YIPF1 SGF29 ITGA2B PARD6B TJAP1 CYP4A11 KCNJ16 MOG NCAPD3 PPIA DOP1A ZNF93
BNIP3 ZNF83 ZNF253 ZRSR2 DHX29 COL4A3 GAPDH ZNRF4 TWF2 TGM2 HFE CX3CR1 BHLHE40 CTRB2 DBI NUDT21 TRPV6 JUN PKP3 SMNDC1 LOX NR0B2 ATXN7L1 TCF12 XK
BIN3-IT1 PMAIP1 PPP1R12B ADH5 ASMT NR0B1 RUVBL1 IL13RA1 DDX4 SULT1E1 CUL9 PACSIN2
